Gene list: CLIC4 knockdown 96h HA1E
Species: Homo sapiens
Database: Enrichr library L1000 Kinase and GPCR Perturbations
Set type: genes differentially expressed after knockdown, knockout, mutation or overexpression of the named gene
Resource: https://clue.io/

Up-regulated or higher (300):
ACKR2, ACOT11, ACOT7, ADCK2, ADGRF1, AGFG2, AKAP5, ALPI, AMPD2, ANKMY1, APBA2, APOBEC3C, AQP6, ARHGAP33, ARHGEF12, ATG10, ATP5MG, ATP6V0A2, B3GALT5, B3GNT4, BAGE, BAHD1, BCL2, BCL9, BCO1,
BIN3-IT1, BRIP1, C14ORF56, C3orf36, CABIN1, CADM4, CAMK2G, CBX8, CCDC22, CCDC30, CCDC33, CCDC85B, CCL25, CCN1, CD209, CD5L, CDKL2, CDKN2D, CDT1, CEP250, CFAP43, CFDP1, CHAF1A, CHD1L, CIB2,
CLCN7, CLP1, COL19A1, CR1, CRYBG2, CT55, CTCF, CYLC1, CYP2A13, CYRIB, DAB1, DDR1-DT, DDX28, DENND2D, DGKZ, DHX30, DMC1, DMRT1, EFNA3, EFNA4, EFR3B, EHBP1L1, EIF2AK1, ELK4, ELP6,
ENOX2, ESPL1, EXOC7, FAAP24, FAM76A, FBXL18, FBXW4P1, FGD1, FGF23, FKBP4, FLJ11710, FN3K, GABRG3, GALR1, GGA1, GLE1, GPR50, GRIK5, GRTP1, H2AX, H2BC15, H4C13, H6PD, HAUS5, HEATR6,
HEXA-AS1, HIVEP3, HOXB3, HOXC11, HOXD9, HPS6, HUWE1, HYAL4, IFNA6, IKZF2, IL36RN, INTS1, INTS15, IQSEC1, JRK, KAT8, KCNA4, KCNAB3, KCNMB3, KIR3DX1, KLHL25, KLK14, KRT9, KYAT1, L2HGDH,
LHB, LINC02249, LMAN1L, LOC100507164, LOC441601, LOC647070, LOC79999, LRRC61, LRRN2, MADD, MAP3K12, MBD5, MCM2, MCM4, MEF2D, MEN1, MGAT5, MINDY1, MKRN3, MRE11, MTCL2, MTMR8, MVB12B, MYL6, MYO15A,
MYO5A, NAA40, NAB2, NCAPH2, NEK11, NKX2-5, NLRX1, NOS1, NR3C1, NR4A1, NRAS, NSD2, NSUN3, NUDT13, NXF2, ONECUT1, OR12D2, OR1A1, OR2H2, OR52A1, PACRG, PAFAH1B2, PAPPA2, PATJ, PBX2,
PCDHB1, PDE6B, PGM5, PHC3, PHF20L1, PHF3, PHLDA3, PHLDB1, PIWIL1, PLA2G2E, PLCB2, POGZ, POLD1, POLE, POLR2J2, POLR2J4, PPFIBP2, PPP4R4, PPP6R1, PRIM2, PRKAG2, PRKAR1B, PRKCG, PSEN2, PSG1,
PSG11, PSTPIP1, PTEN, QSER1, QTMAN, R3HDM1, RAD50, RAP1GAP, RBM4, RBM6, RBMXL2, RCE1, RETREG2, RFWD3, RFX3, RHAG, RHBG, RHEB, RHPN1-AS1, RNF216, RNF39, RORC, RPL18, RREB1, SAGE1,
SEMA4F, SEMA7A, SLBP, SLC15A1, SLC18A3, SLC22A14, SLC24A1, SLC25A16, SLC49A3, SLC4A5, SLC61A1, SLC66A1, SMARCC2, SNPH, SNTB2, SNX29, SOS1, SOX12, SPATA2, SPATA6L, SPN, SPTBN4, SSX3, ST8SIA5, STAM2,
TAF1, TAGLN, TBCD, TEX41, TFDP3, TGFA, TGFBRAP1, TGOLN2, TIMM8A, TMEM127, TMEM143, TMEM177, TMEM212, TMEM63A, TRADD, TRAIP, TRAPPC9, TRPM8, TSC2, TSPAN9, TTC9, TUB, TUBA3C, UBA6, UBC,
USP22, VCPIP1, VEGFB, VIM, VPS11, WIPI2, WNT8B, WSCD2, YIF1B, ZBTB39, ZC3H7B, ZFPL1, ZKSCAN1, ZMYND8, ZNF142, ZNF280B, ZNF282, ZNF3, ZNF318, ZNF362, ZNF394, ZNF446, ZNF460, ZNF576, ZNF669

Down-regulated or lower (300):
FANCC ANK2 CACNA1B PPARD TSFM CD180 GTF2H1 CINP C1orf21 OPRL1 CNKSR2 GPR22 IL1RAPL1 CSNK1A1 CABP5 KCNJ9 FZD8 GJA9 TNFRSF8 EXOC6B AMELY INVS KRT3 SLC26A1 TNNI3K
PACC1 PTPRB CPLANE1 F2RL3 MYEF2 ACAT2 TNR MAU2 ALX3 LPAL2 LBX1 ARHGAP1 ZNF771 PCDHA5 STAMBPL1 PEX16 CTAGE1 BTN1A1 SLC6A5 PPIEL NEUROD4 GRIA4 SOX14 DRC11 GPR107
MLLT1 CTAGE11P PRR5L IFNA2 PYGO1 SIK3 SMR3A IFNA5 TUBGCP5 CATSPERG ARMH3 RBM12B-AS1 CDH20 SLC39A9 GAS8-AS1 SLCO1C1 SSTR1 DNAAF8 FETUB MBD2 ALPG BEST1 AQR DLGAP2 INPP5K
AKT3 GCM1 PRDM16 FAM114A2 RAD51 POFUT2 CEACAM3 UPF1 HOXB8 GPR135 AAGAB KLK15 RPL7 HOXD12 ZNF510 SLCO1A2 RGR KMT2D HLA-DOA CTNNA1 PHAF1 ZCCHC4 RNF8 DRD3 MMUT
RXFP3 CAPN10 PRO2964 RRN3P1 NOL10 LOC100131532 UBE2B SARDH DRD4 SCAND2P RXRG MAGOH SPP2 MORF4L2 GPR25 NPDC1 MBD1 KHDRBS2 ZMYM4 EIF4G2 TACR3 HCRTR1 PPP5C CNTLN BCL2L10
OR7C1 SLC16A8 CACNA1F TTTY2 MAP2K4 AMACR NUP214 CYLD TMOD2 MAGOH2P GFRA2 ZNF41 CDADC1 IFNA8 TRPM3 PKNOX1 DDX56 RBMY2FP DCAF1 SQSTM1 LRIT1 PCF11 ACR RPRD1A ESRRB
MSH4 MAT2A RPS12 DHX57 B9D1 ABCB6 STMN3 GFM1 FGF6 CEACAM21 GPX5 ADPRH ELAC2 GTF2A2 SENP3 ARFRP1 SCGB1D2 TAF9 CHRNB4 ERP44 NFKB2 TRMT1 DDX49 AFG2B SLC6A7
ACTR8 ZNF343 EEF1AKMT2 GADD45GIP1 ADAMTSL2 H4C4 LZTS1 IRS4 ULK4 PPP1R37 ZNF749 TRIM3 AP1B1 H4C6 NUP88 FBXO38 DRICH1 ITSN2 GPT HTR7 CRHR2 LOC100287483 FCGR1A HR44 NPAP1
WDR55 PSPN CDC42EP2 LINC03124 WIZ ZMYND11 UBE2D2 EIF2S1 JPH3 HNRNPC DNM2 MOS MUSK TSKS PCDHA3 AGR2 FOXD3 LPA VENTXP1 BMP10 JAK3 SMNDC1 SMAD9 C22orf46P LOC100506571
FYN SPATA31F2P SUGP1 FHL5 CPLX2 KHDC4 PITPNB COL4A1 EIF3J MED31 LILRA5 RCVRN PNN LY6G6E ZCCHC10 NKX3-1 RLBP1 CMA1 CHRNE NRF1 GREB1L PRMT2 TAS2R7 GPC5 S1PR1
GSC2 THAP9 SLC12A3 GGA3 GPATCH4 LPL GABARAP OR7A17 APBA1 TNXB ZNF79 PTGIS SUV39H2 METTL2B ELAC1 OR2W1 LTF NRL ANP32CP DIS3 NUSAP1 MAPK8IP1 TLX2 OSBPL7 UBE3A
FAM120A DRG1 AVPR2 KRT35 DISC1 NOCT AFF3 GAD2 AGRP TAF7L GPR37L1 HGFAC CLIC4 MFAP3 CGGBP1 EXO5 COA7 SACK1E PPY2P TP53BP2 AIRE IL3 PANK3 MRPS14 C10orf88
